Organism: Homo sapiens
Source: Harmonizome dataset LINCS L1000 CMAP Signatures of Differentially Expressed Genes for Small Molecules
Set type: small molecule perturbation
Association: gene-small molecule associations by differential expression of gene following small molecule perturbation
Measurement: gene expression by L1000 assay

Increased expression (33):
1060P11.3, ABCC4, ALDH2, CD44, COLEC12, CSGALNACT1, CTSA, DPYSL3, F5, FZD7, G0S2, GREB1, HP, IFITM1, IGFBP3, INHBA, LGALS8, MGLL, MSMB, NEAT1, NPDC1, RPL31, SEMA6A, SERINC5, SIDT2,
SLC1A1, SPATA20, TARBP1, THBS4, TPP1, TXNIP, ZDHHC7, ZNF586

Decreased expression (123):
APOBEC3B, ASF1B, ASNS, ASPM, ASS1, ATAD2, AURKB, BIRC5, BRCA1, BTG3, BUB1, CA2, CCL20, CCNA2, CCNB1, CCNB2, CDC20, CDC45, CDC6, CDCA3, CDCA8, CDK1, CDK2, CDKN3, CENPA,
CENPF, CENPU, CEP55, CHAC1, CKS1B, CKS2, CXCL10, CXCL11, CXCL14, CXCL9, CYCS, DCK, DEPDC1, DLGAP5, DTL, ECT2, EXOSC8, EZH2, FANCI, FEN1, FOXM1, GBP1, GINS1, GINS2, GTSE1,
GZMB, H2AX, H2AZ1, HAT1, HMGB2, HMMR, IGKC, IGL, KIF15, KIF18B, KIF20A, KIF4A, KPNA2, LMNB1, LMO3, LMO4, MAD2L1, MCM10, MCM2, MCM3, MCM4, MCM5, MCM6, MCM7, MKI67,
MYBL1, MYBL2, NCAPG, NCAPG2, NDC80, NEK2, NUSAP1, ODC1, OIP5, PARP2, PBK, PCLAF, PHGDH, PIMREG, PLK1, PLS3, POLE2, PRC1, PRIM1, PSAT1, PTTG1, RACGAP1, RAD21, RFC2, RFC3,
RFC4, RFC5, RNASEH2A, RRM1, RRM2, SMC2, SMC4, SPC25, TACC3, TIMELESS, TK1, TLR4, TMEM47, TMPO, TOP2A, TPX2, TYMS, UBE2C, UBE2S, WARS1, YKT6, ZWILCH, ZWINT

Gene list: BRD-K68065987_MK-2206_LNCAP_24_h_1.11_um
